Organism: Homo sapiens
Source: Enrichr library LINCS L1000 Chem Pert
Set type: genes differentially expressed after treatment with a drug or compound
Resource: https://clue.io/

Up-regulated or higher (88):
MAP2K5, CCNA1, DICER1, FBXO24, MELK, PLAAT2, MPIG6B, IPO13, FAH, BSPRY, EXOG, DNMT3L, CLCA2, PATJ, CCR1, PRKX, HSPH1, HNF4A, MAP3K11, ACTL7A, ARHGAP28, ISOC1, CTBP1, CLEC16A, LHFPL6,
OR1D2, DSG2, HMOX2, FOSL2, CD44, ACKR4, CA5BP1, RADX, ADGRG1, ETV2, ZNF586, C1orf35, TGFB2, DR1, ABCG1, DST, HK2, CALCRL, CEP68, HTR5A, CCNA2, CD93, ATP5MJ, CLU, CCN1,
AVP, APOE, HSPA1L, HIGD1B, F10, CYP4F11, CXCL11, BMP15, CEP72, PLS1, IGHM, GNB5, TCP11L1, CA12, GADD45A, GRK6, ORC1, STX1A, ALG8, INF2, AP1S1, TMEM97, PTPRO, HFE, MAP3K4,
CAPN10, CHRDL1, ANGEL2, ZNF512B, CCND2, MLLT11, TAF7L, DNAH3, CCDC144A, IL22RA1, DNASE1L3, APBA1, DPT

Down-regulated or lower (77):
ABCA5, ABCF2, ABHD2, ACSBG1, ACTR5, ACYP2, ADCY2, ADM, AMACR, APBB2, ARHGAP25, ARID4B, ASGR1, ATP2B1, ATXN7L1, B3GALT1, BAHCC1, BBIP1, BCR, BHLHE40, BIN1, C2CD2, C6orf62, CALU, CASP3,
CCL22, CD84, CDH2, CDH4, CDHR1, CGGBP1, CISD1, CREB1, CTRL, CUL9, CYFIP2, CYP2A7P1, CYTH1, DAXX, DCAF6, DDX3X, DMAC2L, DPH5, EIF1AX, EIF3M, ENO3, ERAP1, ERLIN1, EYA2, FAM120A,
FAM149B1, FBXO11, FGA, G6PC2, GLRX, H3C8, IFNA2, IL4R, LDB3, METRN, NHLRC2, NOX4, NTRK2, OGT, PCM1, PHKB, SH3BP5, SHB, SMNDC1, SPTAN1, STAT5B, TCERG1, XBP1, ZNF783, ZNF79,
ZNHIT2, ZNHIT6

Gene list: CPC010 HCC515 6H-vorinostat-10.0
